Up-regulated Soluble Proteins In Hippocampus Of 5 Wk R6/2 Mice PXD004973
Mus musculus, Enrichr library HDSigDB Mouse 2021

Set type: gene signatures collected for Huntington's disease research
Resource: https://www.hdinhd.org/

Genes (89):
- Rad51b (RAD51 paralog B)
- Pak6 (p21 (RAC1) activated kinase 6)
- Elk1 (ETS transcription factor ELK1)
- Usp7 (ubiquitin specific peptidase 7)
- Utrn (utrophin)
- Rictor (RPTOR independent companion of MTOR, complex 2)
- Prkacb (protein kinase, cAMP dependent, catalytic, beta)
- Lrp8 (low density lipoprotein receptor-related protein 8, apolipoprotein e receptor)
- Sdr39u1 (short chain dehydrogenase/reductase family 39U, member 1)
- Prim2 (DNA primase, p58 subunit)
- Arhgap10 (Rho GTPase activating protein 10)
- Cpped1 (calcineurin-like phosphoesterase domain containing 1)
- Paqr4 (progestin and adipoQ receptor family member IV)
- Klhl17 (kelch-like 17)
- Sf3b2 (splicing factor 3b, subunit 2)
- Arl4c (ADP-ribosylation factor-like 4C)
- Omp (olfactory marker protein)
- Scyl3 (SCY1-like 3 (S. cerevisiae))
- Prkx (protein kinase, X-linked)
- Klhdc7a (kelch domain containing 7A)
- L3mbtl3 (L3MBTL3 histone methyl-lysine binding protein)
- Grb14 (growth factor receptor bound protein 14)
- Orc3 (origin recognition complex, subunit 3)
- Cux1 (cut-like homeobox 1)
- Sarnp (SAP domain containing ribonucleoprotein)
- Pmm2 (phosphomannomutase 2)
- Bst1 (bone marrow stromal cell antigen 1)
- Grid2 (glutamate receptor, ionotropic, delta 2)
- Bend5 (BEN domain containing 5)
- Snip1 (Smad nuclear interacting protein 1)
- Hcn2 (hyperpolarization-activated, cyclic nucleotide-gated K+ 2)
- L2hgdh (L-2-hydroxyglutarate dehydrogenase)
- Timeless (timeless circadian clock 1)
- Fam120c (family with sequence similarity 120, member C)
- Syncrip (synaptotagmin binding, cytoplasmic RNA interacting protein)
- Vps53 (VPS53 GARP complex subunit)
- Kdm4a (lysine (K)-specific demethylase 4A)
- Pnisr (PNN interacting serine/arginine-rich)
- Fbxl8 (F-box and leucine-rich repeat protein 8)
- Smoc1 (SPARC related modular calcium binding 1)
- Smndc1 (survival motor neuron domain containing 1)
- Spock3 (sparc/osteonectin, cwcv and kazal-like domains proteoglycan 3)
- Pip5k1b (phosphatidylinositol-4-phosphate 5-kinase, type 1 beta)
- Rab26 (RAB26, member RAS oncogene family)
- Dip2b (disco interacting protein 2 homolog B)
- Arfgef3 (ARFGEF family member 3)
- Hykk (hydroxylysine kinase 1)
- Cdc7 (cell division cycle 7)
- Fgr (FGR proto-oncogene, Src family tyrosine kinase)
- Ubr1 (ubiquitin protein ligase E3 component n-recognin 1)
- Afg2a (AFG2 AAA ATPase homolog A)
- Pop4 (processing of precursor 4, ribonuclease P/MRP family, (S. cerevisiae))
- Chst11 (carbohydrate sulfotransferase 11)
- Lurap1l (leucine rich adaptor protein 1-like)
- Rpap3 (RNA polymerase II associated protein 3)
- Sptb (spectrin beta, erythrocytic)
- Zswim9 (zinc finger SWIM-type containing 9)
- Dapp1 (dual adaptor for phosphotyrosine and 3-phosphoinositides 1)
- Sirt4 (sirtuin 4)
- Fam114a1 (family with sequence similarity 114, member A1)
- G2e3 (G2/M-phase specific E3 ubiquitin ligase)
- Six3 (sine oculis-related homeobox 3)
- Katnal2 (katanin p60 subunit A-like 2)
- Pex11a (peroxisomal biogenesis factor 11 alpha)
- St7l (suppression of tumorigenicity 7-like)
- Cdkn2b (cyclin dependent kinase inhibitor 2B)
- Egflam (EGF-like, fibronectin type III and laminin G domains)
- Smyd3 (SET and MYND domain containing 3)
- Stat5a (signal transducer and activator of transcription 5A)
- Rtp4 (receptor transporter protein 4)
- Ap3m2 (adaptor-related protein complex 3, mu 2 subunit)
- Esam (endothelial cell-specific adhesion molecule)
- Ubxn7 (UBX domain protein 7)
- B4galnt4 (beta-1,4-N-acetyl-galactosaminyl transferase 4)
- Tvp23b (trans-golgi network vesicle protein 23B)
- Pole2 (polymerase (DNA directed), epsilon 2 (p59 subunit))
- Cep162 (centrosomal protein 162)
- Dio2 (deiodinase, iodothyronine, type II)
- Mta3 (metastasis associated 3)
- Zfhx3 (zinc finger homeobox 3)
- Fra10ac1 (FRA10A associated CGG repeat 1)
- Arhgap19 (Rho GTPase activating protein 19)
- Dph5 (diphthamide biosynthesis 5)
- Ccnc (cyclin C)
- Sema3b (sema domain, immunoglobulin domain (Ig), short basic domain, secreted, (semaphorin) 3B)
- Polr2k (polymerase (RNA) II (DNA directed) polypeptide K)
- Glmp (glycosylated lysosomal membrane protein)
- Wdr20 (WD repeat domain 20)
- Flywch1 (FLYWCH-type zinc finger 1)
